# tyrphostin AG-1478

Organism: Homo sapiens
Source: DSigDB
Evidence: expression signature from Connectivity Map microarrays

Down in MCF7 cells (17):
BRINP3, CCNE2, CYP1B1, DHX9, DNAJA1, FNBP1, FOXC1, FUT9, HLA-DRB1, HLA-DRB4, HLA-DRB5, NFYB, P2RY6, PKIA, RBM12, TMEM168, UTP20

Up in MCF7 cells (105):
- HSPA13 (heat shock protein family A (Hsp70) member 13)
- H4C5 (H4 clustered histone 5)
- ARMCX3 (armadillo repeat containing X-linked 3)
- NUCB2 (nucleobindin 2)
- TSC22D3 (TSC22 domain family member 3)
- TULP3 (TUB like protein 3)
- SLC67A2 (solute carrier family 67 member 2)
- SLC1A4 (solute carrier family 1 member 4)
- MT1X (metallothionein 1X)
- GADD45B (growth arrest and DNA damage inducible beta)
- GDF15 (growth differentiation factor 15)
- FICD (FIC domain protein adenylyltransferase)
- DNAJB9 (DnaJ heat shock protein family (Hsp40) member B9)
- H3C8 (H3 clustered histone 8)
- H3C7 (H3 clustered histone 7)
- CCNG2 (cyclin G2)
- H3C4 (H3 clustered histone 4)
- HYOU1 (hypoxia up-regulated 1)
- H4C14 (H4 clustered histone 14)
- SDF2L1 (stromal cell derived factor 2 like 1)
- HBP1 (HMG-box transcription factor 1)
- KLF6 (KLF transcription factor 6)
- IRF1 (interferon regulatory factor 1)
- GFPT1 (glutamine--fructose-6-phosphate transaminase 1)
- ARFGAP3 (ARF GTPase activating protein 3)
- TRIB1 (tribbles pseudokinase 1)
- OASL (2'-5'-oligoadenylate synthetase like)
- ID3 (inhibitor of DNA binding 3)
- H3C10 (H3 clustered histone 10)
- H4C8 (H4 clustered histone 8)
- MBNL2 (muscleblind like splicing regulator 2)
- TGDS (TDP-glucose 4,6-dehydratase)
- BET1 (Bet1 golgi vesicular membrane trafficking protein)
- HES1 (hes family bHLH transcription factor 1)
- HERPUD1 (homocysteine inducible ER protein with ubiquitin like domain 1)
- PCK2 (phosphoenolpyruvate carboxykinase 2, mitochondrial)
- RASSF1 (Ras association domain family member 1)
- DDIT4 (DNA damage inducible transcript 4)
- H3C3 (H3 clustered histone 3)
- H3C11 (H3 clustered histone 11)
- H4C15 (H4 clustered histone 15)
- KIAA0513 (KIAA0513)
- NFIL3 (nuclear factor, interleukin 3 regulated)
- SLC33A1 (solute carrier family 33 member 1)
- H4C1 (H4 clustered histone 1)
- IRS2 (insulin receptor substrate 2)
- NUAK2 (NUAK family kinase 2)
- ARMCX1 (armadillo repeat containing X-linked 1)
- H2BC21 (H2B clustered histone 21)
- H4C6 (H4 clustered histone 6)
- BHLHE40 (basic helix-loop-helix family member e40)
- SLC2A10 (solute carrier family 2 member 10)
- RCAN1 (regulator of calcineurin 1)
- H4C2 (H4 clustered histone 2)
- H3C6 (H3 clustered histone 6)
- GADD45A (growth arrest and DNA damage inducible alpha)
- WDR19 (WD repeat domain 19)
- AKIP1 (A-kinase interacting protein 1)
- FNDC3A (fibronectin type III domain containing 3A)
- CBX4 (chromobox 4)
- TMEM231 (transmembrane protein 231)
- H4C13 (H4 clustered histone 13)
- PGM3 (phosphoglucomutase 3)
- SEC24D (SEC24 homolog D, COPII component)
- MGAT2 (alpha-1,6-mannosyl-glycoprotein 2-beta-N-acetylglucosaminyltransferase)
- MAP1LC3B (microtubule associated protein 1 light chain 3 beta)
- BAG1 (BAG cochaperone 1)
- FKBP14 (FKBP prolyl isomerase 14)
- RHOQ (ras homolog family member Q)
- GOLGA5 (golgin A5)
- H4C4 (H4 clustered histone 4)
- PHLDA1 (pleckstrin homology like domain family A member 1)
- DNAJC12 (DnaJ heat shock protein family (Hsp40) member C12)
- CHAC1 (ChaC glutathione specific gamma-glutamylcyclotransferase 1)
- THAP9-AS1 (THAP9 antisense RNA 1)
- VEGFA (vascular endothelial growth factor A)
- H2AC7 (H2A clustered histone 7)
- IFRD1 (interferon related developmental regulator 1)
- TNFAIP3 (TNF alpha induced protein 3)
- JUN (Jun proto-oncogene, AP-1 transcription factor subunit)
- H4C3 (H4 clustered histone 3)
- ATF3 (activating transcription factor 3)
- CREB3L2 (cAMP responsive element binding protein 3 like 2)
- H2AC6 (H2A clustered histone 6)
- DDIT3 (DNA damage inducible transcript 3)
- H3C2 (H3 clustered histone 2)
- H4C16 (H4 histone 16)
- SLC7A11 (solute carrier family 7 member 11)
- WIPI1 (WD repeat domain, phosphoinositide interacting 1)
- H2BC11 (H2B clustered histone 11)
- GTPBP2 (GTP binding protein 2)
- EIF2AK3 (eukaryotic translation initiation factor 2 alpha kinase 3)
- H4C12 (H4 clustered histone 12)
- H3C1 (H3 clustered histone 1)
- MNT (MAX network transcriptional repressor)
- EFNA1 (ephrin A1)
- GOLPH3L (golgi phosphoprotein 3 like)
- H4C9 (H4 clustered histone 9)
- SIKE1 (suppressor of IKBKE 1)
- H3C12 (H3 clustered histone 12)
- TUFT1 (tuftelin 1)
- PJA2 (praja ring finger ubiquitin ligase 2)
- TMEM39A (transmembrane protein 39A)
- H4C11 (H4 clustered histone 11)
- NFKBIA (NFKB inhibitor alpha)
